Gene set: LJP005 BT20 3H-SU-11274-0.37
Species: Homo sapiens
Database: Enrichr library LINCS L1000 Chem Pert
Set type: genes differentially expressed after treatment with a drug or compound
Resource: https://clue.io/

Up-regulated or higher (12):
- HACD3 (3-hydroxyacyl-CoA dehydratase 3)
- IGKV4-1 (immunoglobulin kappa variable 4-1)
- PIEZO1 (piezo type mechanosensitive ion channel component 1 (Er blood group))
- DLK1 (delta like non-canonical Notch ligand 1)
- GOLGA8A (golgin A8 family member A)
- AHNAK (AHNAK nucleoprotein)
- STAR (steroidogenic acute regulatory protein)
- ITM2A (integral membrane protein 2A)
- DUSP4 (dual specificity phosphatase 4)
- ANXA1 (annexin A1)
- CXCL9 (C-X-C motif chemokine ligand 9)
- POU2AF1 (POU class 2 homeobox associating factor 1)

Down-regulated or lower (20):
- GUCY1A1 (guanylate cyclase 1 soluble subunit alpha 1)
- APOBEC3B (apolipoprotein B mRNA editing enzyme catalytic subunit 3B)
- DICER1 (dicer 1, ribonuclease III)
- TDO2 (tryptophan 2,3-dioxygenase)
- WFDC2 (WAP four-disulfide core domain 2)
- SFN (stratifin)
- CCN1 (cellular communication network factor 1)
- CSRP2 (cysteine and glycine rich protein 2)
- TNFSF10 (TNF superfamily member 10)
- HSPB8 (heat shock protein family B (small) member 8)
- HP (haptoglobin)
- PTN (pleiotrophin)
- TMEM158 (transmembrane protein 158)
- UGCG (UDP-glucose ceramide glucosyltransferase)
- AQP1 (aquaporin 1 (Colton blood group))
- CADM1 (cell adhesion molecule 1)
- FZD5 (frizzled class receptor 5)
- SNAP25 (synaptosome associated protein 25)
- NRIP1 (nuclear receptor interacting protein 1)
- TNC (tenascin C)
